Organism: Homo sapiens
Source: Enrichr library L1000 Kinase and GPCR Perturbations
Set type: genes differentially expressed after knockdown, knockout, mutation or overexpression of the named gene
Resource: https://clue.io/

Up-regulated or higher (300):
GON4L, VARS1, EVI5, PLPP2, GCM2, GRM6, NDP, IL3RA, PRKRA, KCNMB2, RYK, BAZ2B, GML, SH3BP2, ARHGAP4, ZNF157, FMO6P, ADAMTS8, NPPA, ST3GAL6, CHAT, C8B, CNR2, CEP170B, MBD3,
HOXB3, NUMA1, SPRYD7, DMRT1, CYP1A1, KIF25-AS1, H2AC11, ZSCAN2, POU3F3, AK5, SOCS1, ARHGDIG, PAPOLB, FAM13C, SEMA6A, TWIST1, PPARA, CEP104, S1PR2, NRDE2, MAP3K11, OR2J2, ARFGEF2, SRBD1, LINC00597,
PAX3, TAT, XIAP, APOL3, SUPT7L, ADGB, RXRA, PANK4, CIITA, STMN3, ZNRD2, PPIAL4A, KIAA0408, ADGRB1, PKD2, TRIM3, SMPDL3A, ETV6, CNTNAP3B, SCAPER, RPL3, NSUN5P2, C14ORF56, ZEB1, C1orf159,
AP5Z1, ALOX15, IGHG1, GRM7, DRD1, MYCT1, NPY2R, SMIM14, PPP1R12B, RAD21L1, ZNF674, ACOT13, ABHD18, PLEKHG3, TRIM15, LOC100505960, MICOS10P1, PRKAG2, TNNI3K, BIRC3, PRKAR1B, ABCG1, DCAKD, RNF2, CCDC33,
ERN1, TNS4, PCDH7, ART4, OR7E36P, FAM224A, MASP1, MAG, LOC100287590, SIX2, CHRNB3, EPB41L5, TRMT44, CDH20, HCFC1, OR1A2, CFAP46, BZW2, GOLGA1, SPATA1, TIAM2, PCDH11X, FBXO4, STATH, IFNA2,
INPP5B, OR51E2, FOXD3, NSDHL, PLIN2, HACL2, ITPKA, BRD9, F9, KAT2A, ARHGEF11, ZNF562, CABP1, KANSL1L, CLEC4A, NSUN5P1, MLNR, ICOS, PNMT, LIN37, FAIM2, CHRNE, ZNF749, ANKRD26, GPR157,
CPEB3, RIMBP2, SHBG, HRH3, ABCC8, FBXW4P1, DLGAP1, EEF2, MC3R, ANKMY1, STK4, MASP2, ANKS1B, IL2RG, ZFYVE21, COL9A2, TAOK2, MAPK8IP3, GAS8-AS1, MAPK8IP1, SCO2, SNTG2, DIAPH2, TACR1, GPR52,
CEACAM3, AKAP5, PGLYRP4, EMX1, L3MBTL1, TNR, EPS15L1, PDZD7, CYRIB, AOAH, ARNT2, FBXL5, NOTCH1, ZNF516, PATZ1, NAG18, PDE6C, PILRA, PPP6R2, ZC3H14, GJC1, PAPOLA, ZNF135, OR6A2, CDK18,
LOC100127886, CADPS, NEK11, LOC100507164, KDM4D, NUP133, MED4, CASP8, METTL8, MUSK, DCHS1, GPR137, TTBK2, CYP2J2, PEX5, DRD2, OGFR, LPA, ICE1, ATP2B3, YPEL1, TOM1, AAMP, RPL15, RBM17,
ATF5, LOC1720, FCAR, TBR1, TPPP, ZNF780B, GRIA4, ADAMTS6, RABGGTB, FOXN3, LOC100287483, ORC4, NPIPB3, XYLB, ST8SIA3, MAP3K10, GALR1, C8A, POGZ, BRS3, ZNF507, GPR45, WRN, FGF4, SQSTM1,
GNG3, CR1, WFDC2, MORC1, ZNF391, APOF, TMEM259, RNF185, ARL4D, ADRA1A, FSTL4, ACOXL, DCC, HTR2A, TMEM94, PHYHIP, PTMS, FBXO2, COL19A1, LOC100507630, GRIN1, TMOD2, SLC8A1, IGSF9B, DHODH,
CCDC30, QTMAN, TUBA3C, COLGALT2, CYLC1, TNFRSF14, ZNF208, GABRR1, RPH3A, LPAR2, CYRIA, AGAP2, CBX2, CRLF2, KCNH4, RABGAP1L, VPS16, KLK14, RING1, S100A5, SNRPA, ATF7, AFF2, MLL4, GOLGA5

Down-regulated or lower (300):
PACC1, CSTPP1, SPTLC3, DNAJC8, NUDCD3, H2BC3, RANGAP1, HNRNPU, TUBB1, NUP62CL, UGGT2, TMEM243, PAK6, TTLL5, ANKHD1, CDC23, THTPA, DKFZP434C153, PRIM1, MAPKAP1, LRRC8E, TPGS2, NAA16, WDR55, H2BC15,
ST3GAL4, PITX3, CYP20A1, ETV2, CYP2U1, LOC100131532, ARL3, OAS3, TMEM242, KMT2A, SZRD1, PROSER1, DDX27, KISS1, PHLDB1, RINT1, IZUMO4, SEC31A, PIGP, INPP5J, TPM2, ADGRG3, MPL, RAD51B, KPNA6,
WSCD2, SOX3, MRPL48, EIF5A2, HRC, UGGT1, BMPR1A, HHIPL2, MYLK3, AOC3, MBL1P, PPDPF, MYH6, ARMC7, DHRS12, CDC27, PCYT1A, GNAS, MATN4, HCRT, EXOSC2, S100A4, CPNE7, FOLR2, IDI2-AS1,
ZMYM4, THBS3, SUOX, ZC3HAV1, LDLR, ENTPD2, EBAG9, AVEN, HIC1, SETBP1, VPS33B, SMAD6, APOBEC1, RNASEL, BRCC3, CAND1, PHF20, RAB13, RCAN3, TIPIN, DERL2, B3GNT3, ANGEL2, KIF18B, GMPR2,
PUS7L, NPR3, TGFBR1, SOCS7, RAB26, ATXN7L1, CNTNAP2, NAALADL1, PPP1R3A, CCT8, CSTF1, PIGQ, TRAPPC4, ROR2, SLC25A21, BCL11B, TRIM17, SLC19A4P, RWDD2A, BTD, PDPK1, ROBO4, RHOG, CAMP, PAK1IP1,
CELSR2, RTN4, SH3TC2, VEGFB, RRP12, ZBTB14, ZNF334, PRKAG1, PGAP2, DNMT3L, DCHS2, AKAP7, MPIG6B, NSUN3, CLDN9, ZNF609, TCF3, SMYD5, ARK2N, TFG, SLC2A5, GUCA2A, ST8SIA2, COX11, ZNF205-AS1,
INCENP, PCNT, CSTF2, DR1, ABCA3, SRGAP2, GDF15, KREMEN2, ZNF384, ARB2A, WWOX, TEX2, TMPRSS11D, QPCTL, MTNR1B, COMMD9, ZNF226, NUBP2, BBS4, RABIF, ULBP2, FZD9, KRT37, PLEKHG6, GDF11,
GPR31, RSRC2, C6orf120, RAN, DOC2B, ATN1, FZD7, MCM3AP, MRPS11, OR3A2, TBL3, PIP4K2C, PTPN18, PRMT7, RPL3L, SNTB2, CBL, PCDHGA9, KIF20B, EIF3J, MGAT5, SIGLEC8, CORIN, GTF2E2, ANKRD55,
VIPR1, CRYGC, KIF11, SLC8B1, MDH1, FNDC8, POU5F1P4, IKBKB, SLC61A1, GINS3, RPLP0, IGHA1, CDKL2, PPP1R2, NFIC, H3-3B, DHDDS, KPNA1, SCUBE2, DDX31, POLDIP3, HNF1B, PPIB, NPHS1, RHBDL1,
SIGLEC5, ARHGAP1, PDE10A, DEXI, DYNC1LI2, CD164, CIAPIN1, NFX1, RBM4, ORC5, MED8, PAX5, WNT8B, PLA2G2E, FIRRM, ELF2, MCCC2, KANSL2, DNAJC9, PPP1R1A, NGRN, SLC18A2, LIN7C, HPF1, MANBA,
PCMT1, PHEX, ROM1, TXNL4A, BCKDHB, PIMREG, PICALM, CCDC91, BTNL3, SENP3, NUP210, RNGTT, TUBD1, ARMC8, PKP3, TFIP11, MC1R, NR2F6, DUSP13B, RAP1B, KLF17P1, TBX19, DOCK5, GLRX3, TYRO3,
CLTB, TMPO, RASA3, ST3GAL5, ZBTB7B, ATF3, IFNA14, SPN, WRAP53, PDE3A, SLC49A3, KDM3B, MIS12, MGST2, FLII, CCDC70, GTF2E1, PCF11, NIF3L1, ALPI, VAX2, ACKR3, CORT, LIMK1, PPP2CA

Set: GPR142 knockdown 96h HEPG2
